tiratricol-7011
Homo sapiens, Harmonizome dataset CMAP Signatures of Differentially Expressed Genes for Small Molecules

Set type: small molecule perturbation
Association: gene-small molecule associations by differential expression of gene following small molecule perturbation
Measurement: gene expression by microarray

Increased expression (98):
CHRNA6 CAMK1 CACFD1 RSPH14 PPP3R1 DESI2 PPM1F APBB2 B4GALT1 NDUFB7 GSTA3 CFLAR USB1 IL17RC PDLIM7 CTNNA2 ZBTB7B CABP1 TLN1 IPO5 HPS1 PRB1 ONECUT2 ZNF609 MAPK14
MLXIPL SRSF5 EWSR1 HLA-DQB1 GPATCH4 NDN SPRY2 CLCN5 LOC730101 GRM1 GOSR2 GLS IL6ST KIF25 SETD1A ANKRD36 PPIL2 LMNA GRB10 TTC33 PHF20L1 N4BP2L2 SMG5 FZR1 NDST2
RPH3AL ZNF10 TRAK1 BLZF1 CDKL3 TMT1A KDM4A TRAPPC14 CLMN PACS1 JAG1 SH2B3 PAX5 GUCY1B2 ENPEP SCAPER RNF2 POM121L2 PLCB1 THNSL2 DSTYK KCNS1 PDE4DIP SC5D SIX1
BAZ2A RANBP3 FAM30A IRS2 DDX17 SEMA3B SLC6A13 NCKIPSD VAMP2 FSTL3 KMO KRT31 ELP1 CDKN1C RUNX1 HHAT PRMT2IP NFX1 OASL CLDN6 RPL10L INO80D FZD1

Decreased expression (97):
- ABHD14A (abhydrolase domain containing 14A)
- ACOT8 (acyl-CoA thioesterase 8)
- ASAP1 (ArfGAP with SH3 domain, ankyrin repeat and PH domain 1)
- BAK1 (BCL2 antagonist/killer 1)
- BMP4 (bone morphogenetic protein 4)
- CCDC92 (coiled-coil domain containing 92)
- CCNT1 (cyclin T1)
- CDK5RAP2 (CDK5 regulatory subunit associated protein 2)
- CEP131 (centrosomal protein 131)
- CHMP6 (charged multivesicular body protein 6)
- CHPF (chondroitin polymerizing factor)
- CIDEC (cell death inducing DFFA like effector c)
- CLDN4 (claudin 4)
- CLN6 (CLN6 transmembrane ER protein)
- CLSPN (claspin)
- COPS7B (COP9 signalosome subunit 7B)
- CPTP (ceramide-1-phosphate transfer protein)
- CTAGE9 (CTAGE family member 9)
- DBNDD1 (dysbindin domain containing 1)
- DDB1 (damage specific DNA binding protein 1)
- DHX35 (DEAH-box helicase 35)
- DHX38 (DEAH-box helicase 38)
- DNAJB2 (DnaJ heat shock protein family (Hsp40) member B2)
- DNM1 (dynamin 1)
- EEF2KMT (eukaryotic elongation factor 2 lysine methyltransferase)
- ERCC5 (ERCC excision repair 5, endonuclease)
- EXTL2 (exostosin like glycosyltransferase 2)
- FHOD1 (formin homology 2 domain containing 1)
- FLVCR2 (FLVCR choline and putative heme transporter 2)
- FOXK2 (forkhead box K2)
- FSD1 (fibronectin type III and SPRY domain containing 1)
- HIRIP3 (HIRA interacting protein 3)
- HTT (huntingtin)
- IGFLR1 (IGF like family receptor 1)
- IGSF1 (immunoglobulin superfamily member 1)
- IRF2BP1 (interferon regulatory factor 2 binding protein 1)
- KIAA0753 (KIAA0753)
- KLHL26 (kelch like family member 26)
- KMT5A (lysine methyltransferase 5A)
- LIN7B (lin-7 cell polarity scaffold B)
- LOC100287590
- LRRC8E (leucine rich repeat containing 8 VRAC subunit E)
- MAP3K14 (mitogen-activated protein kinase kinase kinase 14)
- MAP3K20 (mitogen-activated protein kinase kinase kinase 20)
- MBOAT2 (membrane bound glycerophospholipid O-acyltransferase 2)
- MIS18BP1 (MIS18 binding protein 1)
- MORC3 (MORC family CW-type zinc finger 3)
- MYL5 (myosin light chain 5)
- NECAP2 (NECAP endocytosis associated 2)
- NUDT2 (nudix hydrolase 2)
- ORAI3 (ORAI calcium release-activated calcium modulator 3)
- PADI2 (peptidyl arginine deiminase 2)
- PARD6A (par-6 family cell polarity regulator alpha)
- PBLD (phenazine biosynthesis like protein domain containing)
- PDLIM2 (PDZ and LIM domain 2)
- PGGT1B (protein geranylgeranyltransferase type I subunit beta)
- PODXL (podocalyxin like)
- PPT2 (palmitoyl-protein thioesterase 2)
- PRKAB2 (protein kinase AMP-activated non-catalytic subunit beta 2)
- PYGB (glycogen phosphorylase B)
- RAB17 (RAB17, member RAS oncogene family)
- RBL1 (RB transcriptional corepressor like 1)
- RPL13P5 (ribosomal protein L13 pseudogene 5)
- RPRM (reprimo, TP53 dependent G2 arrest mediator homolog)
- RRP9 (ribosomal RNA processing 9, U3 small nucleolar RNA binding protein)
- S100A4 (S100 calcium binding protein A4)
- SCAMP4 (secretory carrier membrane protein 4)
- SCAMP5 (secretory carrier membrane protein 5)
- SEC61A2 (SEC61 translocon subunit alpha 2)
- SH2B2 (SH2B adaptor protein 2)
- SIRT2 (sirtuin 2)
- SLC12A8 (solute carrier family 12 member 8)
- SLC2A10 (solute carrier family 2 member 10)
- SLC41A3 (solute carrier family 41 member 3)
- SLC4A1AP (solute carrier family 4 member 1 adaptor protein)
- SLC4A2 (solute carrier family 4 member 2)
- SPECC1L (sperm antigen with calponin homology and coiled-coil domains 1 like)
- STAG3 (STAG3 cohesin complex component)
- SUSD6 (sushi domain containing 6)
- SYNGR3 (synaptogyrin 3)
- TCTN1 (tectonic family member 1)
- THBS3 (thrombospondin 3)
- TMEM115 (transmembrane protein 115)
- TMEM231 (transmembrane protein 231)
- TMEM260 (transmembrane protein 260)
- TTLL1 (TTL family tubulin polyglutamylase complex subunit L1)
- TXNL4B (thioredoxin like 4B)
- UBIAD1 (UbiA prenyltransferase domain containing 1)
- USP5 (ubiquitin specific peptidase 5)
- VPS39 (VPS39 subunit of HOPS complex)
- WBP2 (WW domain binding protein 2)
- ZCWPW1 (zinc finger CW-type and PWWP domain containing 1)
- ZDHHC18 (zDHHC palmitoyltransferase 18)
- ZKSCAN3 (zinc finger with KRAB and SCAN domains 3)
- ZNF276 (zinc finger protein 276)
- ZNF675 (zinc finger protein 675)
- ZNF813 (zinc finger protein 813)
